Organism: Homo sapiens
Source: Enrichr library LINCS L1000 Chem Pert Consensus Sigs
Set type: genes differentially expressed after treatment with a drug or compound
Resource: https://maayanlab.cloud/sigcom-lincs/#/Download

Up-regulated or higher (243):
CCL5 CASP1 AP1S2 NKX3-1 RGS20 ERAP2 AKR1B10 MGP CPOX POLE3 SDHAF3 CLEC4A ARHGAP26 BIN2 SOX9 SLC47A1 PALMD MGAM PSMD10 TYRP1 CD48 PRPF4 KYNU CXCL2 LTF
KRT5 RNF144A PRRG4 MICA HLTF STK38L REG1A ACTN1 SRC IL13RA1 P4HA1 SAT1 LTBP3 FABP7 TNFAIP2 MMP8 CXCL8 APOBEC3B PIR JAK2 CORO1A ADD3 LGALS2 VNN1 ABCG2
ACTA2 QPCT CHEK1 CRYBG3 SMARCA2 CHPT1 UBE2G2 GCFC2 CXCL1 COL4A5 ACTG2 GPR65 RAMP1 MICAL2 TRMT2B FLNA PSPH CAPN3 NMI NPTXR DDIT4 PPOX SERPINB3 PRC1 HLA-DRB1
CD2 SORD EAPP SMC2 SPP1 SNCA FOXC1 PDLIM4 CDCA4 ADRB2 KDM3A RAC2 TFDP2 RANBP1 S100A7 TMEM38B YEATS4 PRKACB BCAS3 CETN2 PRIM1 FOSL2 MRPL40 SMC1A PRAME
ATP6V1D GYG1 ITGB3 NR2F1 CHEK2 UCHL1 EHHADH LYZ NRN1 GMDS DUSP1 NKG7 PTGES3 SLC44A4 ENO2 DRC9 TSPAN6 ALAD KRT6A CD74 ACE2 DAZAP2 CSTA CASP10 E2F2
ATAD2 HSPA2 LGALS1 EPHA4 PLN ITGA6 LCN2 SVIL RNF167 DKK1 CNN1 KIF1B NUSAP1 SELPLG MAPK1 EIF5A TRIB2 FGFR3 DHTKD1 RMND1 CTSS CXCL5 MUC5AC PHB2 CST7
BBOX1 HMMR PDZK1IP1 MYCL ANXA3 IDH2 ANXA1 ERI2 CXCL3 MMP12 COG7 TNFAIP3 PI3 UBA6 CLDN1 MPO TLK2 TMEM45A SSX2IP FAM171A1 MMP1 IVNS1ABP CLCN3 MSMB AK4
GCLC GALC SLC2A3 PLBD1 SAMHD1 GNAQ STOM ALDH3A1 STEAP1 OAT SERPINB2 SLC37A4 SORBS1 R3HDM2 ARPP19 BCL2A1 EIF2S3 AZIN1 GPM6B SELL SLC31A1 TMC5 RGCC CRYL1 APOO
BPHL ATP11B SULT1E1 SLC5A6 LTBP1 DCUN1D4 GGA1 DNAJC9 TUBB2A GSAP HLA-DRA LMO4 PDK1 CBX7 REG3A MED6 COPS7A RFNG TNFSF10 CSGALNACT1 SLC22A4 APOBEC3G UBE2C IDE HSP90AA1
RRS1 GAS1 IL2RG HPRT1 GATM SERPINB4 BMP4 RARRES1 WWTR1 RBBP4 SPRR3 USP18 IFRD2 SRSF1 POPDC3 MAT2B KIF11 COG5

Down-regulated or lower (248):
ABAT, ABCA8, ACKR3, ACSL1, ADCY9, ADGRF5, ALOX15B, AMIGO2, ANKRD10, ANOS1, ARHGAP44, ARNT2, ASL, ASS1, AUTS2, BEX1, BICC1, BLNK, BST2, BTBD3, C1QA, C1QB, C4BPA, C7, CA12,
CACNA2D2, CBS, CCL4, CD22, CD55, CDC20, CDH11, CEACAM5, CEACAM7, CFTR, CGA, CLDN3, CLEC3B, CLIC5, CLU, COA3, COL4A3, COX17, CPE, CREB1, CTSL, CXCL14, CYFIP2, DCX, DHRS2,
DLC1, DLK1, DLX5, DOCK9, DRAM1, DSE, DUSP11, ECM1, EDEM1, EEF1A2, EGR2, EGR3, EIF1AY, ELOB, ENPP1, EPHA3, EPHX1, ERBB3, ESR1, EXT1, FCHO1, FCN3, FGA, FGFR1, FGFR2,
FGG, FHOD1, FOXF1, FOXO1, FRZB, FTH1, FUT1, FXYD3, GABRE, GCH1, GNA15, GNAS, GNG11, GOLGA8A, GPNMB, GSPT2, GSTM3, HMGCS1, HMOX1, HSD17B2, HSPB8, ID3, ID4, IFI30, IGFBP4,
IL1B, IL1R1, ITGBL1, ITIH5, JMJD6, KCNE4, KCNS3, KIAA0040, KRT18, KRT7, KRT8, LAMA2, LBP, LEFTY1, LGR4, LIMCH1, LMO3, LPCAT1, LPL, LSAMP, LY6E, MAGEA3, MEST, MET, MGLL,
MMP19, MMP2, MPZL1, MTCL1, MTRR, NDUFS6, NIT1, NLGN4X, NNMT, NOTCH1, NPC1, NPTX2, NPY1R, OBSL1, OLFML3, ORMDL2, OSBPL10, OXTR, PAPSS2, PAX5, PCDH17, PCOLCE, PCSK6, PDE4A, PDGFRA,
PEG10, PFDN4, PGBD5, PID1, PLAAT3, PLCB4, PLEKHM1, PLIN2, POU2AF1, PPARG, PPP1R17, PTGIS, PVALB, PXDN, RABAC1, RARRES2, RBM34, RFTN1, RGS13, RGS16, RHBDF1, RHOBTB3, RNASE1, RND3, RRAGC,
RTN2, RYBP, SAMSN1, SCD5, SCGB1D2, SCGB2A1, SCGB2A2, SDC1, SDC2, SELENBP1, SEMA5A, SERPINA1, SERPINA5, SERPING1, SFTPA2, SFTPB, SFTPC, SFTPD, SGCE, SLC20A1, SLC26A2, SLC26A3, SLC2A6, SLC30A1, SLC34A2,
SLC35D1, SLC38A1, SLC39A8, SLIT2, SLN, SLPI, SMARCC2, SMARCD3, SOWAHC, SOX11, SPON1, SQSTM1, ST6GALNAC5, STAB1, SVEP1, SYBU, TCTA, TENT4A, TFF3, TFPI, TFPI2, THBS2, TIMM9, TIMP1, TIMP3,
TLR4, TMED5, TMEM100, TMEM176A, TMEM176B, TNFRSF21, TNNT1, TP53BP2, TPBG, TRIO, TSPAN13, TXNDC9, UCP2, UGT2B17, USP6NL, VPREB3, WASHC5, XYLT1, ZBED2, ZBTB20, ZNF415, ZNF586, ZNF83

Set: Felodipine
